Organism: Homo sapiens
Source: Enrichr library LINCS L1000 Chem Pert
Set type: genes differentially expressed after treatment with a drug or compound
Resource: https://clue.io/

Up-regulated or higher (61):
- CTBP2 (C-terminal binding protein 2)
- COLGALT2 (collagen beta(1-O)galactosyltransferase 2)
- EPN2 (epsin 2)
- CA5BP1 (carbonic anhydrase 5B pseudogene 1)
- GUF1 (GTP binding elongation factor GUF1)
- ZNF783 (zinc finger protein 783)
- BTF3P11 (basic transcription factor 3 pseudogene 11)
- ANXA2P1 (annexin A2 pseudogene 1)
- KLHDC2 (kelch domain containing 2)
- KLHL21 (kelch like family member 21)
- BUB1 (BUB1 mitotic checkpoint serine/threonine kinase)
- DCK (deoxycytidine kinase)
- BHLHE40 (basic helix-loop-helix family member e40)
- BCLAF1 (BCL2 associated transcription factor 1)
- PKP3 (plakophilin 3)
- DIO3 (iodothyronine deiodinase 3)
- GHR (growth hormone receptor)
- JUN (Jun proto-oncogene, AP-1 transcription factor subunit)
- DHX38 (DEAH-box helicase 38)
- ESR2 (estrogen receptor 2)
- APEH (acylaminoacyl-peptide hydrolase)
- GOSR2 (golgi SNAP receptor complex member 2)
- C5 (complement C5)
- ATP2A3 (ATPase sarcoplasmic/endoplasmic reticulum Ca2+ transporting 3)
- DNMT3L (DNA methyltransferase 3 like)
- HNRNPA3 (heterogeneous nuclear ribonucleoprotein A3)
- HAX1 (HCLS1 associated protein X-1)
- ZNF148 (zinc finger protein 148)
- POLE2 (DNA polymerase epsilon 2, accessory subunit)
- IL22RA1 (interleukin 22 receptor subunit alpha 1)
- CALM1 (calmodulin 1)
- DCAF8 (DDB1 and CUL4 associated factor 8)
- FDFT1 (farnesyl-diphosphate farnesyltransferase 1)
- STK10 (serine/threonine kinase 10)
- PDLIM1 (PDZ and LIM domain 1)
- CLIP1 (CAP-Gly domain containing linker protein 1)
- HBB (hemoglobin subunit beta)
- DICER1 (dicer 1, ribonuclease III)
- DRD2 (dopamine receptor D2)
- DCUN1D4 (defective in cullin neddylation 1 domain containing 4)
- UTP25 (UTP25 small subunit processome component)
- ZNHIT6 (zinc finger HIT-type containing 6)
- ATN1 (atrophin 1)
- PYY (peptide YY)
- ABR (ABR activator of RhoGEF and GTPase)
- CPOX (coproporphyrinogen oxidase)
- AKR1C2 (aldo-keto reductase family 1 member C2)
- DCLK1 (doublecortin like kinase 1)
- NAV2 (neuron navigator 2)
- ADH5 (alcohol dehydrogenase 5 (class III), chi polypeptide)
- DKFZP434A062 (uncharacterized LOC26102)
- GCFC2 (GC-rich sequence DNA-binding factor 2)
- NPM1 (nucleophosmin 1)
- TRAPPC3 (trafficking protein particle complex subunit 3)
- IGHM (immunoglobulin heavy constant mu)
- CYP2A7 (cytochrome P450 family 2 subfamily A member 7)
- CDKN2A (cyclin dependent kinase inhibitor 2A)
- ZNHIT2 (zinc finger HIT-type containing 2)
- PRKAG2 (protein kinase AMP-activated non-catalytic subunit gamma 2)
- AMACR (alpha-methylacyl-CoA racemase)
- CHEK1 (checkpoint kinase 1)

Down-regulated or lower (15):
- ADSS2 (adenylosuccinate synthase 2)
- ATP2A3 (ATPase sarcoplasmic/endoplasmic reticulum Ca2+ transporting 3)
- ATP6V0A1 (ATPase H+ transporting V0 subunit a1)
- CCNB1 (cyclin B1)
- CFLAR (CASP8 and FADD like apoptosis regulator)
- CUL3 (cullin 3)
- EGFR (epidermal growth factor receptor)
- GABRR2 (gamma-aminobutyric acid type A receptor subunit rho2)
- GPR88 (G protein-coupled receptor 88)
- HFE (homeostatic iron regulator)
- LPGAT1 (lysophosphatidylglycerol acyltransferase 1)
- PRKCI (protein kinase C iota)
- STAMBP (STAM binding protein)
- TBC1D9 (TBC1 domain family member 9)
- ZNF451 (zinc finger protein 451)

Gene list: CPC018 MCF7 24H-lasalocid sodium salt-10.0
